BA-31-AB30_10uM
Homo sapiens, Harmonizome dataset NIBR DRUG-seq U2OS MoA Box Gene Expression Profiles

Dose=10uM, Avosentan, Endothelin ETA Receptor Antagonists targeting EDNRA (Novartis, 9912992)

Link: https://pubchem.ncbi.nlm.nih.gov/compound/9912992
Set type: drug perturbation
Association: gene-drug perturbation associations by differential expression of gene following drug perturbation
Measurement: gene expression by RNA-seq

Increased expression (49):
- RPL18 (ribosomal protein L18)
- RPLP1 (ribosomal protein lateral stalk subunit P1)
- ZNHIT1 (zinc finger HIT-type containing 1)
- COX8A (cytochrome c oxidase subunit 8A)
- SERF2 (small EDRK-rich factor 2)
- RPS19 (ribosomal protein S19)
- RPL36 (ribosomal protein L36)
- VPS28 (VPS28 subunit of ESCRT-I)
- ROMO1 (reactive oxygen species modulator 1)
- COX6B1 (cytochrome c oxidase subunit 6B1)
- ANGPTL4 (angiopoietin like 4)
- RPL37 (ribosomal protein L37)
- RPS10 (ribosomal protein S10)
- RPS27 (ribosomal protein S27)
- NDUFA9 (NADH:ubiquinone oxidoreductase subunit A9)
- RPS15 (ribosomal protein S15)
- ECH1 (enoyl-CoA hydratase 1)
- TMEM258 (transmembrane protein 258)
- RPL37A (ribosomal protein L37a)
- RPL38 (ribosomal protein L38)
- MZT2B (mitotic spindle organizing protein 2B)
- TBCB (tubulin folding cofactor B)
- NDUFA3 (NADH:ubiquinone oxidoreductase subunit A3)
- RPS26 (ribosomal protein S26)
- GPX4 (glutathione peroxidase 4)
- RPL18A (ribosomal protein L18a)
- UBB (ubiquitin B)
- RPLP2 (ribosomal protein lateral stalk subunit P2)
- A1BG (alpha-1-B glycoprotein)
- SNRPB (small nuclear ribonucleoprotein polypeptides B and B1)
- GSDMD (gasdermin D)
- HSPB1 (heat shock protein family B (small) member 1)
- RPS21 (ribosomal protein S21)
- LAGE3 (L antigen family member 3)
- METRN (meteorin, glial cell differentiation regulator)
- LAMTOR4 (late endosomal/lysosomal adaptor, MAPK and MTOR activator 4)
- RPL34 (ribosomal protein L34)
- PTGES2 (prostaglandin E synthase 2)
- RPS28 (ribosomal protein S28)
- RPL41 (ribosomal protein L41)
- MRPL40 (mitochondrial ribosomal protein L40)
- CCNI (cyclin I)
- C19orf33 (chromosome 19 open reading frame 33)
- C12orf57 (chromosome 12 open reading frame 57)
- TMSB10 (thymosin beta 10)
- RPL8 (ribosomal protein L8)
- RPL35A (ribosomal protein L35a)
- MAD2L2 (mitotic arrest deficient 2 like 2)
- CISD3 (CDGSH iron sulfur domain 3)

Decreased expression (3):
- COTL1 (coactosin like F-actin binding protein 1)
- MCM3 (minichromosome maintenance complex component 3)
- VAPA (VAMP associated protein A)
